Organism: Homo sapiens
Source: Harmonizome dataset Tahoe Therapeutics Tahoe 100M Perturbation Atlas
Set type: drug perturbation
Association: gene-drug perturbation associations by differential expression of gene following drug perturbation
Measurement: gene expression by RNA-seq

Increased expression (100):
- ERRFI1 (ERBB receptor feedback inhibitor 1)
- AKAP12 (A-kinase anchoring protein 12)
- PABPC1 (poly(A) binding protein cytoplasmic 1)
- TMEM41B (transmembrane protein 41B)
- SERPINE1 (serpin family E member 1)
- MYH9 (myosin heavy chain 9)
- ACTN4 (actinin alpha 4)
- RTN4 (reticulon 4)
- JMJD1C (jumonji domain containing 1C)
- VIM (vimentin)
- SUPT5H (SPT5 homolog, DSIF elongation factor subunit)
- SCD (stearoyl-CoA desaturase)
- ITGB1 (integrin subunit beta 1)
- VMP1 (vacuole membrane protein 1)
- GCNT2 (glucosaminyl (N-acetyl) transferase 2 (I blood group))
- ARRDC3 (arrestin domain containing 3)
- CDK19 (cyclin dependent kinase 19)
- UACA (uveal autoantigen with coiled-coil domains and ankyrin repeats)
- DGKD (diacylglycerol kinase delta)
- TXNRD1 (thioredoxin reductase 1)
- UBC (ubiquitin C)
- GPRC5A (G protein-coupled receptor class C group 5 member A)
- MCL1 (MCL1 apoptosis regulator, BCL2 family member)
- EEF1A1 (eukaryotic translation elongation factor 1 alpha 1)
- SFTPA2 (surfactant protein A2)
- P4HA1 (prolyl 4-hydroxylase subunit alpha 1)
- BIRC2 (baculoviral IAP repeat containing 2)
- WWTR1 (WW domain containing transcription regulator 1)
- FOSL1 (FOS like 1, AP-1 transcription factor subunit)
- NPM1 (nucleophosmin 1)
- ZFP36 (ZFP36 zinc finger CCCH-type)
- SPRED2 (sprouty related EVH1 domain containing 2)
- ITGA2 (integrin subunit alpha 2)
- GARS1 (glycyl-tRNA synthetase 1)
- TBC1D8 (TBC1 domain family member 8)
- OGA (O-GlcNAcase)
- SRRM2 (serine/arginine repetitive matrix 2)
- ZNF292 (zinc finger protein 292)
- EIF1 (eukaryotic translation initiation factor 1)
- HSPA9 (heat shock protein family A (Hsp70) member 9)
- KLF6 (KLF transcription factor 6)
- ADAM17 (ADAM metallopeptidase domain 17)
- TM4SF1 (transmembrane 4 L six family member 1)
- SLC4A7 (solute carrier family 4 member 7)
- GOLGA4 (golgin A4)
- TNIP1 (TNFAIP3 interacting protein 1)
- HERC4 (HECT and RLD domain containing E3 ubiquitin protein ligase 4)
- CSNK1A1 (casein kinase 1 alpha 1)
- HMGCS1 (3-hydroxy-3-methylglutaryl-CoA synthase 1)
- MSN (moesin)
- STAT3 (signal transducer and activator of transcription 3)
- WASF2 (WASP family member 2)
- ATP13A3 (ATPase 13A3)
- NUP58 (nucleoporin 58)
- S100A6 (S100 calcium binding protein A6)
- RB1CC1 (RB1 inducible coiled-coil 1)
- ITGAV (integrin subunit alpha V)
- TAF15 (TATA-box binding protein associated factor 15)
- FDPS (farnesyl diphosphate synthase)
- KTN1 (kinectin 1)
- SETD5 (SET domain containing 5)
- SNX14 (sorting nexin 14)
- CALU (calumenin)
- PPP3CA (protein phosphatase 3 catalytic subunit alpha)
- MTHFD2 (methylenetetrahydrofolate dehydrogenase (NADP+ dependent) 2, methenyltetrahydrofolate cyclohydrolase)
- DSCAM (DS cell adhesion molecule)
- ZNF146 (zinc finger protein 146)
- UAP1 (UDP-N-acetylglucosamine pyrophosphorylase 1)
- THOC2 (THO complex subunit 2)
- SEC63 (SEC63 protein translocation regulator)
- SESN2 (sestrin 2)
- SLC38A2 (solute carrier family 38 member 2)
- FBL (fibrillarin rRNA 2'-O-methyltransferase)
- ITPRID2 (ITPR interacting domain containing 2)
- BIRC6 (baculoviral IAP repeat containing 6)
- PLOD2 (procollagen-lysine,2-oxoglutarate 5-dioxygenase 2)
- IGF2BP3 (insulin like growth factor 2 mRNA binding protein 3)
- SUCO (SUN domain containing ossification factor)
- KLF7 (KLF transcription factor 7)
- AVL9 (AVL9 cell migration associated)
- KPNB1 (karyopherin subunit beta 1)
- SPAG9 (sperm associated antigen 9)
- GOLT1A (golgi transport 1A)
- SMURF1 (SMAD specific E3 ubiquitin protein ligase 1)
- FOXO3 (forkhead box O3)
- UGCG (UDP-glucose ceramide glucosyltransferase)
- TRA2A (transformer 2 alpha homolog)
- CHD1 (chromodomain helicase DNA binding protein 1)
- ANLN (anillin, actin binding protein)
- ARHGAP29 (Rho GTPase activating protein 29)
- FHL2 (four and a half LIM domains 2)
- MKI67 (marker of proliferation Ki-67)
- EPRS1 (glutamyl-prolyl-tRNA synthetase 1)
- SPRED1 (sprouty related EVH1 domain containing 1)
- PTEN (phosphatase and tensin homolog)
- NCEH1 (neutral cholesterol ester hydrolase 1)
- AKAP9 (A-kinase anchoring protein 9)
- TAF1D (TATA-box binding protein associated factor, RNA polymerase I subunit D)
- TXNDC12 (thioredoxin domain containing 12)
- ESCO1 (establishment of sister chromatid cohesion N-acetyltransferase 1)

Decreased expression (100):
- KCNMA1 (potassium calcium-activated channel subfamily M alpha 1)
- AHNAK (AHNAK nucleoprotein)
- RPS16 (ribosomal protein S16)
- TRIO (trio Rho guanine nucleotide exchange factor)
- THSD4 (thrombospondin type 1 domain containing 4)
- SLC35F3 (solute carrier family 35 member F3)
- RPL35A (ribosomal protein L35a)
- TMSB10 (thymosin beta 10)
- HSP90AA1 (heat shock protein 90 alpha family class A member 1)
- HSPA5 (heat shock protein family A (Hsp70) member 5)
- VCL (vinculin)
- KCNQ5 (potassium voltage-gated channel subfamily Q member 5)
- PTK2 (protein tyrosine kinase 2)
- FNDC3B (fibronectin type III domain containing 3B)
- HMGA2 (high mobility group AT-hook 2)
- RPLP2 (ribosomal protein lateral stalk subunit P2)
- SDK1 (sidekick cell adhesion molecule 1)
- RPS24 (ribosomal protein S24)
- TANC2 (tetratricopeptide repeat, ankyrin repeat and coiled-coil containing 2)
- INTS6 (integrator complex subunit 6)
- RPLP1 (ribosomal protein lateral stalk subunit P1)
- TNS3 (tensin 3)
- LPP (LIM domain containing preferred translocation partner in lipoma)
- HSPG2 (heparan sulfate proteoglycan 2)
- DST (dystonin)
- IMMP2L (inner mitochondrial membrane peptidase subunit 2)
- MYOF (myoferlin)
- RPS8 (ribosomal protein S8)
- DIAPH2 (diaphanous related formin 2)
- ASAP1 (ArfGAP with SH3 domain, ankyrin repeat and PH domain 1)
- NAV2 (neuron navigator 2)
- EXOC4 (exocyst complex component 4)
- RNF220 (ring finger protein 220)
- HSP90AB1 (heat shock protein 90 alpha family class B member 1)
- ZSWIM6 (zinc finger SWIM-type containing 6)
- ARID1B (AT-rich interaction domain 1B)
- HNRNPA2B1 (heterogeneous nuclear ribonucleoprotein A2/B1)
- TPT1 (tumor protein, translationally-controlled 1)
- DOCK1 (dedicator of cytokinesis 1)
- PKM (pyruvate kinase M1/2)
- ATG7 (autophagy related 7)
- HIVEP3 (HIVEP zinc finger 3)
- CUX1 (cut like homeobox 1)
- MACF1 (microtubule actin crosslinking factor 1)
- PITPNC1 (phosphatidylinositol transfer protein cytoplasmic 1)
- CTBP2 (C-terminal binding protein 2)
- HMGB1 (high mobility group box 1)
- RPL38 (ribosomal protein L38)
- GNB1 (G protein subunit beta 1)
- RASAL2 (RAS protein activator like 2)
- MT2A (metallothionein 2A)
- RAD51B (RAD51 paralog B)
- ZNF407 (zinc finger protein 407)
- TPM1 (tropomyosin 1)
- TIAM2 (TIAM Rac1 associated GEF 2)
- KRT8 (keratin 8)
- IGF1R (insulin like growth factor 1 receptor)
- VPS13B (vacuolar protein sorting 13 homolog B)
- PRG2 (proteoglycan 2, pro eosinophil major basic protein)
- MAML3 (mastermind like transcriptional coactivator 3)
- NEK10 (NIMA related kinase 10)
- CARD18 (caspase recruitment domain family member 18)
- ENO1 (enolase 1)
- MYO10 (myosin X)
- MTHFD1L (methylenetetrahydrofolate dehydrogenase (NADP+ dependent) 1 like)
- CTSD (cathepsin D)
- PRSS23 (serine protease 23)
- DNAH14 (dynein axonemal heavy chain 14)
- EXT1 (exostosin glycosyltransferase 1)
- PTPN14 (protein tyrosine phosphatase non-receptor type 14)
- EHBP1 (EH domain binding protein 1)
- EGFR (epidermal growth factor receptor)
- HSP90B1 (heat shock protein 90 beta family member 1)
- PRKCA (protein kinase C alpha)
- LOC112694756 (uncharaterized LOC112694756)
- RPS27A (ribosomal protein S27a)
- FBXL17 (F-box and leucine rich repeat protein 17)
- RPL37A (ribosomal protein L37a)
- AGAP1 (ArfGAP with GTPase domain, ankyrin repeat and PH domain 1)
- EIF4G2 (eukaryotic translation initiation factor 4 gamma 2)
- RIGI (RNA sensor RIG-I)
- TBC1D22A (TBC1 domain family member 22A)
- MBD5 (methyl-CpG binding domain protein 5)
- EIF4G3 (eukaryotic translation initiation factor 4 gamma 3)
- NHSL1 (NHS like 1)
- STXBP5 (syntaxin binding protein 5)
- SUPT3H (SPT3 homolog, SAGA and STAGA complex component)
- TEAD1 (TEA domain transcription factor 1)
- KRT18 (keratin 18)
- FUS (FUS DNA/RNA binding protein)
- CCND1 (cyclin D1)
- RPL4 (ribosomal protein L4)
- GALNT18 (polypeptide N-acetylgalactosaminyltransferase 18)
- MSRB3 (methionine sulfoxide reductase B3)
- ZDHHC14 (zDHHC palmitoyltransferase 14)
- RPS20 (ribosomal protein S20)
- GLIS3 (GLIS family zinc finger 3)
- RABGAP1L (RAB GTPase activating protein 1 like)
- COMMD10 (COMM domain containing 10)
- POTEF (POTE ankyrin domain family member F)

Gene list: Atazanavir (sulfate)_PANC-1
Atazanavir (sulfate) perturbation in PANC-1 cell line (Tahoe Therapeutics)
